Organism: Homo sapiens
Source: Harmonizome dataset CMAP Signatures of Differentially Expressed Genes for Small Molecules
Set type: small molecule perturbation
Association: gene-small molecule associations by differential expression of gene following small molecule perturbation
Measurement: gene expression by microarray

Increased expression (98):
ACSM3, ADCY9, ALDH1B1, ANGPT4, ARHGEF2, BAAT, BCL2, BMP7, C1QTNF3, CAMK2B, CDC14B, CDKL3, CERS4, COL16A1, COMMD4, CYSLTR1, DGKE, DKFZP434C153, DOK4, ESRRG, FBXO11, FCGR2C, FLT4, GAB1, GARNL3,
GPR85, H2AC16, HAO2, HMHB1, HOXB2, HOXB6, HSPA12A, IFT38, IL5RA, IQCC, JAG1, KCNJ1, KDM4C, KRIT1, LOC100294391, LRRK1, LTBP4, MAP3K13, MED16, MEFV, MSR1, MTCL2, MTHFR, NOP16, NSUN6,
NUP54, OLFML2B, P2RY4, PBX2, PCDHGB6, PDE4D, PDE4DIP, PHF14, PITX1, PLEKHS1, PRAF2, PRDM14, PRKCE, PRUNE1, PSD4, PVT1, RALYL, RASA3, RASAL2, RBFOX1, RETREG1, RIBC2, RPL10, SCN11A, SELL,
SEMA4D, SEMA4F, SETD1A, SH2D3A, SLC19A3, SLC35F6, SNAP25, ST3GAL6, STS, TAS2R10, TCL6, TCP10L3, TK2, TMOD1, TSNAXIP1, TTC9, USP22, ZC2HC1C, ZFP36L1, ZNF44, ZNF550, ZNF639, ZNF674

Decreased expression (98):
- IFI6 (interferon alpha inducible protein 6)
- PPP1R3C (protein phosphatase 1 regulatory subunit 3C)
- CORT (cortistatin)
- LMTK1 (lemur tail kinase 1)
- H2BC14 (H2B clustered histone 14)
- SCD5 (stearoyl-CoA desaturase 5)
- ELSPBP1 (epididymal sperm binding protein 1)
- HLA-DMA (major histocompatibility complex, class II, DM alpha)
- HROB (homologous recombination factor with OB-fold)
- LOC100287590
- ABCA7 (ATP binding cassette subfamily A member 7)
- H3C1 (H3 clustered histone 1)
- MFHAS1 (multifunctional ROCO family signaling regulator 1)
- PRSS53 (serine protease 53)
- ZNF510 (zinc finger protein 510)
- GAL3ST4 (galactose-3-O-sulfotransferase 4)
- BNC1 (basonuclin zinc finger protein 1)
- LMNB1 (lamin B1)
- MAGEA6 (MAGE family member A6)
- TUBA3C (tubulin alpha 3c)
- SLC4A3 (solute carrier family 4 member 3)
- RNF126P1 (ring finger protein 126 pseudogene 1)
- TMEM212 (transmembrane protein 212)
- C9orf40 (chromosome 9 open reading frame 40)
- ANXA2P1 (annexin A2 pseudogene 1)
- CHM (CHM Rab escort protein)
- ZBTB39 (zinc finger and BTB domain containing 39)
- BACH2 (BACH transcriptional regulator 2)
- FCGR2A (Fc gamma receptor IIa)
- LY6D (lymphocyte antigen 6 family member D)
- NEAT1 (nuclear paraspeckle assembly transcript 1)
- CNNM1 (cyclin and CBS domain divalent metal cation transport mediator 1)
- PIK3R2 (phosphoinositide-3-kinase regulatory subunit 2)
- ELAVL3 (ELAV like RNA binding protein 3)
- ODF2 (outer dense fiber of sperm tails 2)
- HNRNPA3P1 (heterogeneous nuclear ribonucleoprotein A3 pseudogene 1)
- SLC9A2 (solute carrier family 9 member A2)
- HSPA1L (heat shock protein family A (Hsp70) member 1 like)
- HOXA1 (homeobox A1)
- ZBTB22 (zinc finger and BTB domain containing 22)
- CNTNAP1 (contactin associated protein 1)
- LOC202181
- KIF13B (kinesin family member 13B)
- CDIP1 (cell death inducing p53 target 1)
- SCN8A (sodium voltage-gated channel alpha subunit 8)
- ALPK1 (alpha kinase 1)
- CPZ (carboxypeptidase Z)
- AGPAT4 (1-acylglycerol-3-phosphate O-acyltransferase 4)
- HOXA2 (homeobox A2)
- DNAH7 (dynein axonemal heavy chain 7)
- DCAF4 (DDB1 and CUL4 associated factor 4)
- ALDH2 (aldehyde dehydrogenase 2 family member)
- TIGD6 (tigger transposable element derived 6)
- H4C1 (H4 clustered histone 1)
- NUS1P3 (NUS1 pseudogene 3)
- EVPL (envoplakin)
- CLCN5 (Cl-/H+ antiporter 5)
- ZNF76 (zinc finger protein 76)
- ZNF675 (zinc finger protein 675)
- FBXO31 (F-box protein 31)
- MEGF8 (multiple EGF like domains 8)
- R3HCC1L (R3H domain and coiled-coil containing 1 like)
- RIGI (RNA sensor RIG-I)
- DHX35 (DEAH-box helicase 35)
- ERMAP (erythroblast membrane associated protein (Scianna blood group))
- UAP1L1 (UDP-N-acetylglucosamine pyrophosphorylase 1 like 1)
- PROX1 (prospero homeobox 1)
- GTF3C5 (general transcription factor IIIC subunit 5)
- CNNM4 (cyclin and CBS domain divalent metal cation transport mediator 4)
- DAGLA (diacylglycerol lipase alpha)
- LRRC37A4P (leucine rich repeat containing 37 member A4, pseudogene)
- GUCY1B2 (guanylate cyclase 1 soluble subunit beta 2 (pseudogene))
- PRKAA2 (protein kinase AMP-activated catalytic subunit alpha 2)
- EDIL3 (EGF like and discoidin domains 3)
- SAMD9 (sterile alpha motif domain containing 9)
- LIG4 (DNA ligase 4)
- H1-3 (H1.3 linker histone, cluster member)
- PTK7 (protein tyrosine kinase 7 (inactive))
- BAHD1 (bromo adjacent homology domain containing 1)
- HOXC4 (homeobox C4)
- ARHGEF17 (Rho guanine nucleotide exchange factor 17)
- LYRM9 (LYR motif containing 9)
- C1QTNF1 (C1q and TNF related 1)
- PID1 (phosphotyrosine interaction domain containing 1)
- REL (REL proto-oncogene, NF-kB subunit)
- ARL14 (ARF like GTPase 14)
- PAK3 (p21 (RAC1) activated kinase 3)
- RNF39 (ring finger protein 39)
- FKBP1B (FKBP prolyl isomerase 1B)
- CES3 (carboxylesterase 3)
- CPNE7 (copine 7)
- PDK4 (pyruvate dehydrogenase kinase 4)
- SLC9A8 (solute carrier family 9 member A8)
- HERC3 (HECT and RLD domain containing E3 ubiquitin protein ligase 3)
- PDE12 (phosphodiesterase 12)
- NOCT (nocturnin)
- MYBBP1A (MYB binding protein 1a)
- ZNF334 (zinc finger protein 334)

Gene list: pancuronium bromide-4570
